clonidine
Homo sapiens, DSigDB

Evidence: expression signature from Connectivity Map microarrays

Down in HL60 cells (109):
- ABCE1 (ATP binding cassette subfamily E member 1)
- ABCF2 (ATP binding cassette subfamily F member 2)
- AGPAT5 (1-acylglycerol-3-phosphate O-acyltransferase 5)
- AKAP1 (A-kinase anchoring protein 1)
- BCAT1 (branched chain amino acid transaminase 1)
- BCL2 (BCL2 apoptosis regulator)
- BOP1 (BOP1 ribosomal biogenesis factor)
- CBS (cystathionine beta-synthase)
- CCDC85B (coiled-coil domain containing 85B)
- CCDC86 (coiled-coil domain containing 86)
- CCND2 (cyclin D2)
- CHST12 (carbohydrate sulfotransferase 12)
- DDX18 (DEAD-box helicase 18)
- DDX21 (DExD-box helicase 21)
- DKC1 (dyskerin pseudouridine synthase 1)
- DNAJC12 (DnaJ heat shock protein family (Hsp40) member C12)
- EBNA1BP2 (EBNA1 binding protein 2)
- EIF3B (eukaryotic translation initiation factor 3 subunit B)
- EIF3J (eukaryotic translation initiation factor 3 subunit J)
- EIF4E (eukaryotic translation initiation factor 4E)
- EIF4EBP1 (eukaryotic translation initiation factor 4E binding protein 1)
- EMG1 (EMG1 N1-specific pseudouridine methyltransferase)
- ENDOG (endonuclease G)
- ERLIN1 (ER lipid raft associated 1)
- FAM216A (family with sequence similarity 216 member A)
- FARSA (phenylalanyl-tRNA synthetase subunit alpha)
- FUT4 (fucosyltransferase 4)
- GART (phosphoribosylglycinamide formyltransferase, phosphoribosylglycinamide synthetase, phosphoribosylaminoimidazole synthetase)
- GNL3L (G protein nucleolar 3 like)
- GSPT1 (G1 to S phase transition 1)
- GTPBP4 (GTP binding protein 4)
- HGF (hepatocyte growth factor)
- HSPA1A (heat shock protein family A (Hsp70) member 1A)
- HSPA1B (heat shock protein family A (Hsp70) member 1B)
- HSPA8 (heat shock protein family A (Hsp70) member 8)
- HSPB1 (heat shock protein family B (small) member 1)
- HSPE1 (heat shock protein family E (Hsp10) member 1)
- HSPH1 (heat shock protein family H (Hsp110) member 1)
- IDH3A (isocitrate dehydrogenase (NAD(+)) 3 catalytic subunit alpha)
- IFRD2 (interferon related developmental regulator 2)
- IGFBP7 (insulin like growth factor binding protein 7)
- IRF8 (interferon regulatory factor 8)
- ISOC2 (isochorismatase domain containing 2)
- KANK1 (KN motif and ankyrin repeat domains 1)
- LGR4 (leucine rich repeat containing G protein-coupled receptor 4)
- MFNG (MFNG O-fucosylpeptide 3-beta-N-acetylglucosaminyltransferase)
- MIR664B (microRNA 664b)
- MRPL24 (mitochondrial ribosomal protein L24)
- MRPS17 (mitochondrial ribosomal protein S17)
- MRTO4 (MRT4 homolog, ribosome maturation factor)
- NAT10 (N-acetyltransferase 10)
- NDUFAF4 (NADH:ubiquinone oxidoreductase complex assembly factor 4)
- NIP7 (nucleolar pre-rRNA processing protein NIP7)
- NOC3L (NOC3 like DNA replication regulator)
- NOL11 (nucleolar protein 11)
- NOLC1 (nucleolar and coiled-body phosphoprotein 1)
- NOP16 (NOP16 nucleolar protein)
- NUP98 (nucleoporin 98 and 96 precursor)
- OSBPL1A (oxysterol binding protein like 1A)
- PFAS (phosphoribosylformylglycinamidine synthase)
- PFKM (phosphofructokinase, muscle)
- PNO1 (partner of NOB1 homolog)
- PRELID3B (PRELI domain containing 3B)
- PRMT3 (protein arginine methyltransferase 3)
- PRPS1 (phosphoribosyl pyrophosphate synthetase 1)
- PRTN3 (proteinase 3)
- PSAT1 (phosphoserine aminotransferase 1)
- PSME3 (proteasome activator subunit 3)
- PSMG1 (proteasome assembly chaperone 1)
- PSTPIP2 (proline-serine-threonine phosphatase interacting protein 2)
- PUM3 (pumilio RNA binding family member 3)
- PUS7 (pseudouridine synthase 7)
- RABGGTB (Rab geranylgeranyltransferase subunit beta)
- REXO2 (RNA exonuclease 2)
- RFK (riboflavin kinase)
- RIOX2 (ribosomal oxygenase 2)
- RPIA (ribose 5-phosphate isomerase A)
- RPP40 (ribonuclease P/MRP subunit p40)
- RRP15 (ribosomal RNA processing 15 homolog)
- RRP1B (ribosomal RNA processing 1B)
- RRS1 (regulator of ribosome synthesis 1)
- RUVBL1 (RuvB like AAA ATPase 1)
- SEH1L (SEH1 like nucleoporin)
- SLC39A14 (solute carrier family 39 member 14)
- SLC7A11 (solute carrier family 7 member 11)
- SNORA56 (small nucleolar RNA, H/ACA box 56)
- SNORD14C (small nucleolar RNA, C/D box 14C)
- SNORD14D (small nucleolar RNA, C/D box 14D)
- SNORD45A (small nucleolar RNA, C/D box 45A)
- SNORD45B (small nucleolar RNA, C/D box 45B)
- SNORD45C (small nucleolar RNA, C/D box 45C)
- SRM (spermidine synthase)
- SRP72 (signal recognition particle 72)
- SSB (small RNA binding exonuclease protection factor La)
- STOM (stomatin)
- TERT (telomerase reverse transcriptase)
- TIMM23 (translocase of inner mitochondrial membrane 23)
- TIMM23B (translocase of inner mitochondrial membrane 23 homolog B)
- TRMT11 (tRNA methyltransferase 11)
- TSLIG3A (tRNA splicing ligase complex subunit 3A)
- TSR1 (TSR1 ribosome maturation factor)
- TTC27 (tetratricopeptide repeat domain 27)
- TUBGCP4 (tubulin gamma complex component 4)
- UBE2J1 (ubiquitin conjugating enzyme E2 J1)
- UCHL5 (ubiquitin C-terminal hydrolase L5)
- UNG (uracil DNA glycosylase)
- WDR12 (WD repeat domain 12)
- WDR3 (WD repeat domain 3)
- WDR43 (WD repeat domain 43)

Up in HL60 cells (79):
ABCA1, ACTG1P4, AMY1A, AMY1B, AMY1C, AMY2A, AMY2B, ANXA1, ANXA2, ARHGEF40, ARL4C, AXL, BCL2A1, BTG1, CCL20, CD55, CD86, CHN2, CREM, CTSB, DNAH17, DOCK4, DUSP4, EPB41L3, FAM13A,
FCGR2A, FTH1, FTH1P5, GABARAPL1, GABARAPL3, GNG11, GPR183, H2AC6, H2BC5, ID2, ID3, IER3, IL10RA, IL1B, IL1RN, IL24, INHBA, KYNU, LINC00273, LPXN, MAFB, MICAL2, NR4A2, NR4A3, NRP1,
NT5E, OLR1, PECAM1, PHLDA1, PLOD2, PLSCR1, PPP1R16B, PTGS1, PTGS2, QPCT, RAB31, RGS1, RGS13, RNASE2, SAMSN1, SAT1, SDC2, SEC14L1, SEL1L3, SERPINB1, SGK1, SLC2A3, SLC6A8, SPTAN1, THBS1,
TIMP1, TMEM158, TNFRSF1B, YPEL5

Up in MCF7 cells (4):
- IFITM1 (interferon induced transmembrane protein 1)
- IFI6 (interferon alpha inducible protein 6)
- IFIT1 (interferon induced protein with tetratricopeptide repeats 1)
- IFI27 (interferon alpha inducible protein 27)

Down in PC3 cells (4):
- EEF1D (eukaryotic translation elongation factor 1 delta)
- ENO1 (enolase 1)
- LINC00273 (long independently transcribed non-coding RNA 273)
- RPL27A (ribosomal protein L27a)

Up in PC3 cells (35):
- HMGB1P17 (high mobility group box 1 pseudogene 17)
- MAGI2 (membrane associated guanylate kinase, WW and PDZ domain containing 2)
- SIX3 (SIX homeobox 3)
- SSX1 (SSX family member 1)
- MUC5B (mucin 5B, oligomeric mucus/gel-forming)
- RBPMS (RNA binding protein, mRNA processing factor)
- CPN2 (carboxypeptidase N subunit 2)
- DMP1 (dentin matrix acidic phosphoprotein 1)
- SLC11A1 (solute carrier family 11 member 1)
- ABO (ABO, alpha 1-3-N-acetylgalactosaminyltransferase and alpha 1-3-galactosyltransferase)
- CDH6 (cadherin 6)
- AKAP5 (A-kinase anchoring protein 5)
- PTGER3 (prostaglandin E receptor 3)
- KCND3 (potassium voltage-gated channel subfamily D member 3)
- SPRR1A (small proline rich protein 1A)
- SPTLC3 (serine palmitoyltransferase long chain base subunit 3)
- IFT74 (intraflagellar transport 74)
- PHF3 (PHD finger protein 3)
- ZNF440 (zinc finger protein 440)
- LILRB2 (leukocyte immunoglobulin like receptor B2)
- ADAMTS2 (ADAM metallopeptidase with thrombospondin type 1 motif 2)
- SPANXB1 (SPANX family member B1)
- PBRM1 (polybromo 1)
- ZC3H7B (zinc finger CCCH-type containing 7B)
- POLH (DNA polymerase eta)
- AZGP1 (alpha-2-glycoprotein 1, zinc-binding)
- CCL5 (C-C motif chemokine ligand 5)
- UTP14A (UTP14A small subunit processome component)
- NAG18
- GRM8 (glutamate metabotropic receptor 8)
- ZNF652 (zinc finger protein 652)
- TRO (trophinin)
- SLC35E3 (solute carrier family 35 member E3)
- DNAJB12 (DnaJ heat shock protein family (Hsp40) member B12)
- SP100 (SP100 nuclear body protein)
